Organism: Mus musculus (genes given as human orthologs)
Source: ChEA3 benchmark signatures
Content: genes that go down after a single transcription factor is knocked out, knocked down or overexpressed (GEO study)

Genes (309):
AAMP, ABHD14A, ACOT7, ADAM2, AHCY, AKIRIN1, ANKRD54, AP3S1, ARL3, ARL6IP1, ARPC2, ATP5PD, ATP6V1G1, ATR, B3GALNT1, B9D1, BANF1, BCAP29, BIRC2, BOD1, CACYBP, CALM2, CALM3, CALR, CAPNS1,
CAPZA1, CBY1, CCDC136, CCNB2, CCP110, CCT3, CCT5, CCT6A, CCT7, CCT8, CD99, CDC20, CDC42EP3, CDCA8, CENPP, CENPV, CEP20, CEP43, CERS3, CFAP20, CFAP36, CHCHD2, CHMP4B, CHORDC1, CHTOP,
CKLF, CKS2, CLGN, CNTD1, COG6, COX4I1, COX6B2, COX7B2, COX8C, CRISP2, CSE1L, CST9, CSTF2T, DAP3, DAZAP1, DDB1, DDT, DDX25, DDX39A, DDX4, DENND5A, DIABLO, DNAJA1, DNAJB1, DRAP1,
DYNLL1, EEF1A1, EFHD2, EID2, EIF1B, EIF3I, EIF5A, ELOF1, ERH, EZH2, FABP9, FAM216A, FAM229B, FBP1, GABARAP, GET3, GK2, GKAP1, GLT8D1, GM2A, GPS1, GPX4, GSTA1, GSTA2, GSTM5,
GSTT2, H1-10, H2AX, H2AZ2, H3-3B, HAUS4, HDAC1, HIRIP3, HNRNPH3, HNRNPLL, HNRNPU, HNRNPUL1, HORMAD1, HSF5, HSP90AA1, HSPA2, ID4, IFT22, IRF4, KCTD14, KDM3A, KHDRBS1, KPNA2, LAMP1, LANCL1,
LARP7, LDHA, LDHAL6B, LDHC, LRRC34, LRWD1, LY6K, LYAR, MAEL, MAGED1, MAP1LC3A, MAT2B, MBOAT2, MBTD1, MCM7, MDC1, ME1, MED10, MED23, MEIG1, MEIOB, MIER3, MIF4GD, MLC1, MMADHC,
MORF4L1, MORN5, MOV10L1, MRPL22, MRPL24, MRPL39, MTA2, MTIF2, NAE1, NAXE, NCBP1, NDUFA13, NDUFAF3, NDUFB9, NDUFC1, NDUFS2, NDUFV2, NEK2, NME2, NOL8, NPHP1, NUDC, NUF2, NUP205, NUP37,
NUP62, NUP88, NXT1, PABPC1, PAM16, PARP12, PBK, PCBP1, PCGF5, PCNA, PDCL2, PDHA2, PDHB, PDLIM4, PEBP1, PEX13, PFDN6, PHF7, PHKG2, PHPT1, PIK3R4, PIWIL1, PIWIL2, PLD6, PMPCB,
POLR2G, PPID, PPIL4, PPM1M, PPP1CC, PRC1, PRMT1, PSIP1, PSMA2, PSMA8, PSMB7, PSMC3IP, PSMD2, PSMD6, PSMD8, PTGES3, PTPN20, PTTG1, QRICH1, RANBP1, RANGRF, RBMXL2, RHOB, RNLS, ROPN1L,
RP9, RPL19, RPL26, RPL39L, RPL6, RPS4XP3, RSPH1, RUVBL2, SAV1, SELENOW, SENP2, SEPHS2, SETX, SH3GL3, SH3GLB1, SLC25A39, SLC2A3, SLC7A5, SMC4, SNRPD2, SNX1, SORD, SPA17, SPATA33, SPATA4,
SPCS1, SPINT2, SPP1, SPRTN, SRRT, SSNA1, ST13, STAG3, STARD3NL, STK33, STMN1, SUGP2, SWI5, SYCE1, SYCP1, SYCP2, SYCP3, SYNGR4, TAF9, TCAM1P, TCEA2, TCFL5, TCP1, TDRD12, TDRD5,
TDRD9, TESMIN, TEX101, TEX30, TMEM107, TMEM50B, TMEM70, TMEM97, TOMM6, TRIM28, TRIM37, TTC21B, U2AF1, UBA2, UBA52, UBE2S, UBE2T, UQCRB, UQCRC1, UQCRFS1, URB2, VDAC2, VDAC3, WDR82, YBX1,
YBX2, YBX3, YEATS4, YWHAE, ZBTB32, ZC3H14, ZFAND4, ZMYND10, ZNHIT1

Experiment: MYBL1 KO MOUSE GSE28025 CREEDSID GENE 376 DOWN
